Organism: Homo sapiens
Source: Harmonizome dataset LINCS L1000 CMAP Signatures of Differentially Expressed Genes for Small Molecules
Set type: small molecule perturbation
Association: gene-small molecule associations by differential expression of gene following small molecule perturbation
Measurement: gene expression by L1000 assay

Increased expression (28):
1060P11.3, APOBEC3G, CADM1, CD8A, CELF2, CHI3L1, CHST2, CSF2RB, DLK1, GABRP, IGHM, IGLJ3, IGLV2-23, KRT7, MARCHF6, MDK, MKNK1, NCF2, NMU, PAX6, PLCB3, RNF167, RTN1, SAMSN1, SCGB2A2,
TRD, TRDV3, XIST

Decreased expression (24):
- CRELD2 (CRELD disulfide isomerase 2)
- KLF4 (KLF transcription factor 4)
- AGTR1 (angiotensin II receptor type 1)
- EMP1 (epithelial membrane protein 1)
- DIO1 (iodothyronine deiodinase 1)
- EIF1AY (eukaryotic translation initiation factor 1A Y-linked)
- TNFSF10 (TNF superfamily member 10)
- CEBPB (CCAAT enhancer binding protein beta)
- NREP (neuronal regeneration related protein)
- TSPAN8 (tetraspanin 8)
- SCD (stearoyl-CoA desaturase)
- GADD45B (growth arrest and DNA damage inducible beta)
- CXCL12 (C-X-C motif chemokine ligand 12)
- SGK1 (serum/glucocorticoid regulated kinase 1)
- GMDS (GDP-mannose 4,6-dehydratase)
- SPARC (secreted protein acidic and cysteine rich)
- SLC4A4 (solute carrier family 4 member 4)
- NPRL2 (NPR2 like, GATOR1 complex subunit)
- CLIC4 (CLIC family member 4)
- ENPP1 (ectonucleotide pyrophosphatase/phosphodiesterase 1)
- NPY1R (neuropeptide Y receptor Y1)
- TENT5A (terminal nucleotidyltransferase 5A)
- FIS1 (fission, mitochondrial 1)
- ACAT1 (acetyl-CoA acetyltransferase 1)

Set: BRD-A09056319_-666_A375_6.0_h_10.0_um
